Set: FZD5 knockdown 96h PC3
Species: Homo sapiens
Database: Enrichr library L1000 Kinase and GPCR Perturbations
Set type: genes differentially expressed after knockdown, knockout, mutation or overexpression of the named gene
Resource: https://clue.io/

Up-regulated or higher (300):
DKFZP434C153, RAPGEF3, FLJ11292, GPSM3, ZNF550, KLF17P1, TIGD6, CNOT4, SCAND2P, PTGDR2, TRPV5, GCNT4, LILRA1, SOAT2, HIGD1B, ZNF235, ZSWIM8, CRH, TMLHE, PLAAT2, PSG7, ITSN2, TRAF3, ZNF556, CLCN1,
GEMIN7, ZNF506, SOX15, H2BC6, ZNF155, FGF18, NRIP2, CCDC144A, DTNB, CERNA1, LINC01558, SPATA31F2P, TACR1, ZFTRAF1, DEFB126, POFUT2, ADARB2, MTSS2, NPVF, SMNDC1, LOC100505960, TRIM62, MIER2, CCDC177, CA7,
DELEC1, CELF3, GNAT1, OR2J2, OR10H2, LOC644450, USP2, ARMH3, PDE6C, SLC4A5, MGAT5, RAB4B, SAP18, SNX27, ADAM30, HERC3, KLHL29, ST3GAL5, PMFBP1, OR7E19P, PLSCR2, CLCN7, EPS15L1, WDR25, PMS2P4,
SPINT3, NIPAL3, PKD1L1-AS1, CEACAM4, SPAG11A, LIMK1, GRIK1, REXO4, CNGA1, MTIF2, RPS7, KCND1, TSPY1, BRAP, RGS6, RPL29, CEP41, THPO, CDKN2A-AS1, RPL7, NR2C1, SUGP1, COX16, PSG1, IL21,
RTCA, SMIM8, SLC9A3, EDDM3B, PLEKHA8P1, LOC100287387, YTHDC1, POU6F1, TMC7, BUD31, ELSPBP1, CSNK1G1, GTF3C5, ADCY8, TMEM212, PDE6A, HR44, IFNA4, GPR3, RBM19, ARR3, WDR55, SPAG11B, MCF2, OR7A10,
NBR2, HOXD9, NOS1, ADAM22, NALF2, ZC2HC1C, ZIM2, NIPBL, PSG6, ATP6V1D, EIF2B4, RPL3, ADGRD2, CD40LG, HYAL4, TEX13A, EFCC1, SIRT4, CFAP74, SOCS7, SPATA7, ABCA4, H2BC10, NPR2, EMC3,
MTRF1, SLC4A1AP, C3orf36, CCR3, PABPC1, HAPLN2, PRSS50, H2BC15, PSG2, WSCD2, MAGEB4, PDX1, LOC100287483, IL18BP, RFX3, TAS2R14, RPS6, KIR3DX1, PDIA2, TBX5, AFDN-DT, LOC100507164, CYP2U1, MRPL33, SOS2,
ELL, AGL, UBA52, SP3P, MKRN7P, DIAPH2-AS1, IFNA1, PTK2B, BRS3, ANKS1B, ARPIN, C13ORF41, AXIN1, LILRA3, ELOA2, NPBWR2, ZNF287, GSTCD, SEMA7A, UQCRB, EPB41L4A, WDR59, MAP3K19, CACNA1G, KIF1C,
FRMPD4, GEMIN8, RPL12, LARP7, BIN3-IT1, CDIP1, TMEM242, FAM110D, CLN5, TMEM8B, L3MBTL1, SPTLC3, PRDM5, GPN1, DNAH2, OCM2, WFDC8, RPL13A, MOCS1, IFNAR1, TRPA1, MRTFA, INPP4A, SLC9A7, KLHL35,
DDR1-DT, KCNH6, GPR4, ADAM7, USP53, LOC100288594, MRE11, PAX8, OTOF, NEK1, AIPL1, PPP4R4, IFNA10, EDA, EYA3, SEMA4G, SIGLEC9, TCP10L, ZFC3H1, ADRA1A, B3GALT5, GNAT2, LOC100507284, IFT74, TP53TG5,
CRYBB2P1, NUP214, NPC1L1, KSR1, CSF1, SDHD, ZNF224, OARD1, EPB41L4A-DT, AGTR2, NCR2, RNF6, IFT54, SPN, MTMR7, HCG9, SNX13, ABCG4, EDDM3A, PVT1, CRYGA, LAMA1, CEP162, SDK2, TRIM15,
CPNE6, COL4A3, RAB40A, MYL6, FBXW10B, MC5R, PSG3, LOC730227, MBL1P, ERP44, AFF1, RNF8, GPR107, IFNA21, GPX5, FLJ13224, CLCN2, IFNW1, TSBP1, CNTNAP1, TAAR5, CRISP1, KANK3, MAP3K9, LGALS13

Down-regulated or lower (300):
ABCA2, ACTR1A, ADGRB3, ALX3, AMACR, ANKRD2, ARFIP2, ARHGEF26, ATP2B3, ATP5MC2, ATXN7L1, AZGP1P1, BCKDK, BCL2L10, BCL7B, BRF1, BRSK2, BTRC, C11orf24, C14orf93, CAMK2A, CBLL1, CCDC33, CCNE2, CDC20,
CDC25C, CDCA4, CDK5R1, CENPN, CHRNA4, CHRNE, CILK1, CMKLR1, CNKSR2, COMMD4, COX10, CRACDL, CRCP, CYP2A7P1, DAG1, DCAKD, DDX28, DHODH, DLGAP2, DNAJC6, DNM1, DOCK6, DOLPP1, DPF1, DSTYK,
E2F1, E2F8, EMSY, ESPL1, ESRRB, ETV2, EWSR1, F12, F2RL3, FAAP100, FAM182B, FAM234B, FANCI, FARSA, FBXL8, FBXO5, FCGR1A, FGF16, FGF6, FN3K, FN3KRP, FOXD2, FOXE3, FRMD8, FSTL4,
GABRA3, GEMIN4, GH2, GNL3LP1, GPR135, GPR173, GPR21, GRM8, GTSE1, GUCA1B, GUCY1B2, H2AP, H2AX, H4C13, HAT1, HAX1, HCRTR1, HDAC3, HINFP, HIRIP3, HMGB3P1, HSPBP1, HTR1D, HTR7P1, IL18RAP,
ILF3, INCENP, INSL6, INTS5, IPO4, IPO8, IRGC, ISG20L2, JPH3, JPT2, KALRN, KAZALD1, KCNK7, KEAP1, KIAA0087, KIF20A, KIF24, KIF26B, KIFC1, KLHL22, KPNA1, KPTN, KREMEN2, KRT32, KRT33A,
KRT35, KRTAP2-4, LCMT2, LOC100130331, LOC100287590, LOC100294145, LOC257152, LOC729799, LPAL2, LRIT1, LTB4R, MAGOH, MAGOH2P, MAP3K10, MASP1, MAU2, MBTPS2, MED8, METTL17, MFAP3, MIF, MIR600HG, MKI67, MMP27, MRM3,
MRPS16, MTHFR, MTOR, MUSK, MYBBP1A, MYBL2, MYEF2, NAT8B, NFATC3, NFIL3, NLE1, NME8, NPAS3, NPY2R, NRAP, NRF1, NTN3, NUP188, NUP85, NUSAP1, OAZ3, OR12D3, PATZ1, PBOV1, PCCB,
PCDHA2, PCDHB11, PCDHB12, PCDHB3, PCDHGA3, PCNA, PGRMC1, PIDD1, PIMREG, PLA2G2E, PLA2G3, POLG, POLQ, POLR2I, POU2F3, POU3F4, PPEF1, PPFIA2, PPIA, PPP1R37, PPY2P, PRDM16, PREP, PRKAA2, PRKN,
PRORP, PRR3, PSG11, PSMD4, PSORS1C1, PTPN1, PUF60, PYGO1, QTRT1, RABIF, RAC3, RAD51, RBM12B-AS1, RIF1, RMND5B, RORB, RPL23A, RPL32, RPL39, RPL3L, RPN1, RPS10, RPS18, RPS20, RPS23,
RPS25, RRH, RXRB, S1PR5, SARS2, SCN8A, SCNN1G, SCUBE3, SDR39U1, SGCD, SHMT1, SIRT3, SLC11A2, SLC13A1, SLC25A4, SLC25A5, SLC68A1, SLC6A2, SLC6A7, SLIT3, SMAD4, SMAD5-AS1, SMC4, SMIM2, SNX29,
SPAM1, SPOUT1, SRC, SRSF3, SSX5, STAG1, SUV39H2, SYCE1L, SYT5, TACC3, TAF6L, TAFAZZIN, TBL3, TEDC2, TEF, THAP11, THAP9, TIMM9, TIMP1, TLL1, TMEM109, TNFRSF9, TNK2, TOP3A, TP53AIP1,
TP53I11, TRIM27, TRIM3, TRPC7, TRPM1, TSR3, TTLL5, USP22, USP49, VEZF1, WAPL, XCL1, XKR8, XYLB, YME1L1, YTHDC2, ZBTB32, ZIC4, ZNF205-AS1, ZNF484, ZNF549, ZNF639, ZNF668, ZNF821, ZSCAN12
